Organism: Homo sapiens
Source: Enrichr library LINCS L1000 Chem Pert
Set type: genes differentially expressed after treatment with a drug or compound
Resource: https://clue.io/

Up-regulated or higher (55):
- ADAMTS7 (ADAM metallopeptidase with thrombospondin type 1 motif 7)
- ALDH9A1 (aldehyde dehydrogenase 9 family member A1)
- ALDOA (aldolase, fructose-bisphosphate A)
- ANK1 (ankyrin 1)
- BABAM2 (BRISC and BRCA1 A complex member 2)
- BMP15 (bone morphogenetic protein 15)
- C2CD5 (C2 calcium dependent domain containing 5)
- CAPN10 (calpain 10)
- CCDC22 (CCC complex scaffolding subunit CCDC22)
- CD44 (CD44 molecule (IN blood group))
- CDKN1B (cyclin dependent kinase inhibitor 1B)
- CLEC1B (C-type lectin domain family 1 member B)
- CLEC4A (C-type lectin domain family 4 member A)
- CLEC7A (C-type lectin domain containing 7A)
- DR1 (down-regulator of transcription 1)
- DTX2 (deltex E3 ubiquitin ligase 2)
- EIF5A (eukaryotic translation initiation factor 5A)
- EPN1 (epsin 1)
- FAH (fumarylacetoacetate hydrolase)
- FEZ2 (fasciculation and elongation protein zeta 2)
- GGCX (gamma-glutamyl carboxylase)
- GRHPR (glyoxylate and hydroxypyruvate reductase)
- GRK6 (G protein-coupled receptor kinase 6)
- H2BC8 (H2B clustered histone 8)
- HFE (homeostatic iron regulator)
- HNF4A (hepatocyte nuclear factor 4 alpha)
- HOXB8 (homeobox B8)
- HSPA1L (heat shock protein family A (Hsp70) member 1 like)
- HTR5A (5-hydroxytryptamine receptor 5A)
- IDH2 (isocitrate dehydrogenase (NADP(+)) 2)
- IFNGR1 (interferon gamma receptor 1)
- IFNW1 (interferon omega 1)
- ING1 (inhibitor of growth family member 1)
- ITIH4 (inter-alpha-trypsin inhibitor heavy chain 4)
- JMJD7 (jumonji domain containing 7)
- KCNMA1 (potassium calcium-activated channel subfamily M alpha 1)
- LETM1 (leucine zipper and EF-hand containing transmembrane protein 1)
- LGR4 (leucine rich repeat containing G protein-coupled receptor 4)
- LMF2 (lipase maturation factor 2)
- LMO4 (LIM domain only 4)
- MAB21L1 (mab-21 like 1)
- MTHFD2 (methylenetetrahydrofolate dehydrogenase (NADP+ dependent) 2, methenyltetrahydrofolate cyclohydrolase)
- NFIB (nuclear factor I B)
- NPAS2 (neuronal PAS domain protein 2)
- NQO2 (N-ribosyldihydronicotinamide:quinone dehydrogenase 2)
- NR3C1 (nuclear receptor subfamily 3 group C member 1)
- PDE4DIP (phosphodiesterase 4D interacting protein)
- PRKCI (protein kinase C iota)
- PRR16 (proline rich 16)
- RASA1 (RAS p21 protein activator 1)
- SYTL2 (synaptotagmin like 2)
- TBC1D1 (TBC1 domain family member 1)
- TMEM97 (transmembrane protein 97)
- XK (X-linked Kx blood group antigen, Kell and VPS13A binding protein)
- ZNF329 (zinc finger protein 329)

Down-regulated or lower (45):
ADRA1A, AHNAK, AKAP13, ARHGEF2, ARL1, ARRB2, ATG12, ATRX, ATXN7L1, BAZ2A, BCKDHB, BGN, BNC2, BUB1, C19orf53, C2, CASP3, CDKN2A, CENPN, CHST3, CIAO3, CNOT4, DNAJB5, DPF2, DSN1,
EED, EFCAB14, ETHE1, FPR1, GABPA, GABRG2, GATA3, GRK3, HLA-DMA, IDS, IGSF9B, IL16, LAGE3, LOC100499177, MBNL1, OXCT1, QTGAL, TARBP1, VIPAS39, ZC2HC1C

Set: CPC014 VCAP 24H-bml-st330-10.0
